CPC009 HA1E 6H-BRD-K89224880-10.0
Homo sapiens, Enrichr library LINCS L1000 Chem Pert

Set type: genes differentially expressed after treatment with a drug or compound
Resource: https://clue.io/

Up-regulated or higher (107):
H3C8, KNL1, TG, CASP1, ZNHIT2, AMZ2, ESR1, RFX1, AGL, CPD, ABCA1, DICER1, MELK, SLC27A3, FN1, AKAP13, TBC1D1, ADRA1A, KIF5C, GRIN1, PRAMEF11, HSPH1, TJAP1, NPHS1, FKBP1A,
LMO4, IDUA, CTF1, HNF4G, EPHA3, IGHM, SMNDC1, KCNA2, IL13RA1, CDH3, ZNHIT6, CDV3, HSD17B11, ANK1, CBLL1, CCL25, CEP76, KAZALD1, PTK2B, ADAP1, CFH, NUDT7, DDX3X, GATA2, BSPRY,
HCRT, CALU, DYNC1LI2, PHGDH, ADCYAP1, SYNGR3, NR0B2, PLSCR4, ASRGL1, SASH3, CHRNA2, G6PC2, DCUN1D4, DDX4, DCAF10, ATP2B2, TANK, NR0B1, MSX1, UTP14A, FBXO24, PLCE1, HSP90B1, C2CD2L, ADCY2,
PAX4, GPD2, SLC29A1, UBE2C, NFATC3, ACSF2, C5, SIK2, PPP1CC, ARL6IP1, GCLC, ACO2, HNRNPH2, CAPZA2, ZNF783, GYS1, RITA1, NOX4, NPHS2, MACF1, HOXA11, C2CD5, CEP104, PLSCR2, FZD7,
CLCNKB, PARP2, TADA3, ZNF586, EPS8L1, ITGA2B, ADH5

Down-regulated or lower (93):
AASDHPPT, ABCG1, ABCG4, ACSL1, AGXT, AICDA, AKIRIN2-AS1, AKR1A1, AKR1C1, ALG6, ANO10, ARHGAP25, ARID5B, ARIH2, ASMT, ATP2B1, ATP6V0A2, B4GALT7, BAHCC1, BBIP1, BCAR3, BECN1, BLNK, BLOC1S1, BMP7,
BRAP, CACNB1, CASK, CASP2, CCDC88A, CCL18, CCNK, CD68, CD7, CDK5RAP3, CEP85, CHRNG, CLDN11, CNOT4, COPE, COX5B, COX7C, CRLF1, CTTN, DAAM2, DAXX, DCAF7, DDX27, DDX49, DPYD,
DR1, EHBP1, EIF4G1, ENPP4, ETS2, FGA, GATA3, GM2A, GMNN, GNAS, GNPDA1, H2AC16, H2AC6, HBS1L, HLA-DMA, HNRNPL, ITGB4, ITIH4, JPT2, LYRM1, MAPKAPK2, METRN, NIPSNAP1, NPAS2, NUS1P3,
OGDH, PSMD9, RAC2, RADX, RECK, RLBP1, RNMT, RTN2, SPAG7, ST7, STAT5B, TAF6, TP53BP1, TWF2, URI1, ZNF821, ZNF83, ZNF862
